Set: VN1R4 knockdown 96h HA1E
Species: Homo sapiens
Database: Enrichr library L1000 Kinase and GPCR Perturbations
Set type: genes differentially expressed after knockdown, knockout, mutation or overexpression of the named gene
Resource: https://clue.io/

Up-regulated or higher (300):
USP15, DLG3, PRIM2, AQR, KATNIP, MIPEP, ERVMER34-1, HMG20A, LRRC19, GP9, PGAP1, CACNA1B, SNRPB2, DCAF16, NEMP1, OBP2A, SETDB1, FAM131A, MSR1, ZFTRAF1, RAB40A, CCDC92, STAT5A, MRTFA, C2orf42,
SLC24A1, EDN2, GIPR, TIAM1, NEURL1, MOSPD1, HGS, MAGEB3, MYOG, IREB2, ATP2B3, DGCR6L, CXXC4, BCAP29, MYL10, NAAA, PDGFA, TSPAN2, FAAP100, CD226, PRLH, TNFSF18, NFKB2, RSU1, SOX18,
TAS2R14, DCAF13, LOC257152, SHANK1, SCN9A, STX4, NOC3L, ACAN, NIPBL, PDE1B, CYP4F8, RNF121, C22orf31, DAP, DEFA6, COL8A2, ZC3H7B, C5AR2, YARS1, OR3A2, KHDRBS1, SCARF1, GNB1L, BTBD7, TBX1,
TTLL1, CEP152, TNF, PMPCB, NR2E3, HHLA2, ALKBH4, PPP2R2D, TRIM5, ATG2A, CLOCK, UBE2K, WIZ, TBCD, PYGO1, CHAF1A, DOC2A, YTHDC1, ALDOAP2, MRM1, CCT5, ZNF76, KLF2, CHD4, TSKS,
IGSF9B, MILR1, CLXN, PRKACB, GSPT1, THAP3, ZNF440, APOBR, RNASEL, KCNA6, PHLPP2, UST, FNDC11, IFNA2, BRD7, CUL7, NLRP1, MKNK2, FOXD3, PRPF8, IRGQ, RPS3A, CUL9, N4BP1, RPL4,
TCP11L1, HECA, FSCN2, SYNGR2, ZNF205, TTLL5, NRG2, TOR1B, RAPSN, LY6G6E, SNAPC4, KCNMA1, CDK5RAP1, MMP25, KIT, ZNF34, GPR161, NUMA1, HSD17B8, RBM38, IL10, CASP9, CDC42EP1, SDHAP1, TRAPPC10,
ZNF234, HOXA2, ARHGAP12, ZXDC, SEC14L3, FAM76A, PRKD1, TEKT2, RBL2, STAT3, MALT1, ITCH, SUPT7L, PHEX, RNF40, TAF1, MIA2, MKRN7P, NBR2, VAV3, LRPPRC, TMEM53, MAML3, MSH2, LAP3,
CLIC2, MNX1, CARD9, AGAP2, WIPI1, L3MBTL1, PPP2CB, PSME4, POLRMT, LPCAT4, SIRT5, EXOSC5, SLC16A8, STMN3, TACR1, RAX, RTN2, CREBZF, FICD, NINJ1, PTPN4, SEC24D, HOXD3, ZC3H11A, FCAR,
DHX34, TRPM6, LHFPL6, TEX41, NDUFAF7, SPP2, KIF25-AS1, GABARAPL3, PRKCQ, ARMH3, PPM1A, LOC646934, PITX3, ZNF580, NKIRAS2, RPL9, CRACDL, FGF5, TERT, KHDC1L, GSG1, SBSPON, MRPL16, RPS10, LTB4R2,
IFT88, FBXL18, PCCA, CNTN2, NPTX1, NR5A1, RAB28, TYW1, LINC00472, PIKFYVE, TNFSF11, PLEKHH3, TLE6, E2F3, IL18BP, GNB5, RALGAPB, ANKRD12, YWHAB, TMA16, BCAN, ZNF227, H2BC15, WDR25, CGRRF1,
PWP2, MINK1, ZMYM1, TMCC1, MARCHF5, TRPC3, TMEM183A, GALR2, CNOT8, PNLIP, GRM8, NFAT5, STUM, ZKSCAN5, TCP10L, MFAP1, MTF1, ZMAT4, MTFR1, RPS25, IRAK4, CHRNB4, PHKG1, CALM2, MRPL57,
EHHADH, CDH7, ZNF148, ERBB3, UFL1, SRP72, PPP1R3D, RPL18, NCOA2, IVD, OSBPL2, BAZ2A, RBFOX2, RALGPS1, CEBPZ, SACK1E, CYTIP, OSER1, LOC647070, VPS13A, BRD4, DPEP3, NCOA3, TSGA10, FPGT

Down-regulated or lower (300):
AAAS ACP6 ACRV1 ACTG2 ADCY3 ADGRE2 AGMAT AMIGO2 ANKRD40 ANTXR1 ANXA2P3 ARHGEF16 ARL8B ARMC7 ARSL ART1 ATF5 ATF7 ATG10 ATP2B4 AZGP1P1 BHLHE41 BLVRA BMP1 BMPR1B
BORCS8 BRMS1 BTN2A3P C10orf88 C13ORF41 CA5A CACNA1S CACNG4 CAPNS1 CAV3 CBL CBX7 CCDC22 CCN2 CCR1 CD177 CDKN2A-AS1 CDX4 CFAP70 CFAP74 CHCHD3 CLSTN3 CLTA CNGB3 COL13A1
COX4I1 CPSF1 CRX CRYGC CSF1R CUTC CYP1A2 CYP27B1 DCP1A DDX43 DHPS DHRS9 DIAPH1 DLK2 DNAJC6 DNASE2B DPH5 DRAM1 DTNB DUSP3 DUX4L8 DVL1 DYNC1H1 EFNB1 EIF3F
ELAVL4 ENO1 EPHA2 EPS8L2 ERC2-IT1 ESPN ESR2 ESRRB EXOG EYA3 FAABTP FAM66D FBP2 FBXL8 FCN3 FDX1 FETUB FEV FLJ21369 FMO6P FOCAD FYCO1 G6PC2 GJD2 GLP1R
GMDS GNAT1 GNAT2 GPATCH4 GRK2 GSTT4 GVINP1 HAGH HDAC1 HILPDA HIVEP3 HLA-DPB1 HLA-DRB6 HOXC11 HP1BP3 HYAL4 IER3IP1 IFNA7 IGFBP6 IL24 INSRR INTS6 ITGB3 ITPKC JAG2
KAZN KCNH6 KCNJ14 KDM1A KDM4C KDM8 KIAA0040 KIAA0485 KIF3C KIF5A KLRD1 KRT81 LANCL2 LGR5 LILRA3 LILRB3 LIM2 LINC00312 LINC01565 LMTK2 LOC157627 MANBA MAPK8IP2 MAST2 MATN1
MFSD1 MLX MRPS18C MTHFR MTMR6 MYH13 NADK NCKIPSD NCR2 NDRG3 NDUFA7 NDUFA9 NECTIN1 NEFH NELFE NENF NIN NOVA2 NPR2 NPTXR NR1I3 NSUN7 NUP153 OCLM OCM2
ODF1 ONECUT2 OPHN1 OR12D2 OR1D2 OR1F1 OR1F2P OR6A2 OS9 P3H3 PA2G4 PAK1 PATZ1 PAWR PAX3 PAX9 PCBP3 PELO PERP PEX6 PGPEP1 PGRMC1 PKNOX2 PLAAT1 PNPLA3
POLR3F PPP1R2 PRAF2 PRDM4 PRDX6 PRPH PRRC1 PRY PSAP PSMB6 PSMB8 PSMD1 PSMD9 PTCD1 PUF60 RABGGTA RAC2 RAD51D RAMP2 RAN RARB RCAN3 RFPL3 RHOF RNF114
ROM1 RPLP2 RUNX2 SCGB1D2 SEMA4F SGSM3 SH3TC2 SHFL SIM2 SIRT6 SKIC3 SLC26A1 SLC28A1 SLC30A5 SLC35C1 SLC49A3 SLC52A1 SLC5A4 SLC66A1 SMAD9 SMARCC1 SNRNP35 SNX6 SPN SPTBN5
SRPK1 STIM1 STRA6 STUB1 SULT4A1 SYNGR1 TAF5L TAFAZZIN TBC1D29P TBK1 TBKBP1 TFDP1 TINF2 TLCD3A TM9SF2 TMEM121 TMPRSS11D TNFSF12 TPM2 TRBV10-2 TRPM1 TUB TUBA1A TXNL4A ULBP1
UPF3A URB2 USP49 VAMP5 VPREB1 VPS41 VSX1 WDR4 WDR83OS WRNIP1 WTAP XRCC1 YIF1B YJU2B ZC3HAV1 ZMYM6 ZNF208 ZNF221 ZNF426 ZNF552 ZNF646 ZNF747 ZSWIM1 ZWINT ZYX
